Adagrasib_MIA PaCa-2
Homo sapiens, Harmonizome dataset Tahoe Therapeutics Tahoe 100M Perturbation Atlas

Adagrasib perturbation in MIA PaCa-2 cell line (Tahoe Therapeutics)

Set type: drug perturbation
Association: gene-drug perturbation associations by differential expression of gene following drug perturbation
Measurement: gene expression by RNA-seq

Increased expression (100):
PTMA, AHNAK, COL5A2, EGFR, DST, CENPF, EPHA4, HSP90AB1, NPM1, APOLD1, TMSB4X, MBNL2, FNIP1, TANC2, TOP2A, CANX, DLG1, ARL6IP1, SEMA3C, SCD, MKI67, GCNT2, LDHA, TP63, STAT1,
RAI1, STXBP5, MB21D2, ATRX, AHNAK2, MBD5, HDLBP, EFNA5, MYOF, DYNC1H1, TNS3, TRIO, PLK2, RUNX1, KMT2C, SLC38A2, EPB41, CSDE1, RPL4, ANKRD12, DENND5B, LYST, TTC3, AKAP9, EEF2,
ANLN, BPTF, YWHAE, CD109, ENO2, PTPRF, DPYD, ANKRD50, BABAM2, PHF3, SOD2, RPL13A, HNRNPH1, SMYD3, BCAS3, CDK19, ADAR, CALM2, TRERF1, CEP350, RPS3, MAP4, GBE1, TPI1, ANXA1,
RPS8, GNGT1, HDAC9, UBE2E3, YEATS2, MIB1, EEF1A1, CAVIN1, ZC3HAV1, PGK1, NR2F1, EXOC4, EHBP1, PARP14, SFTPA2, GNPDA1, RPL17-C18orf32, SERINC1, RACK1, SYNE2, IFIT2, PTTG1IP, SYT1, IFIT1, RPL7A

Decreased expression (100):
- TM4SF1 (transmembrane 4 L six family member 1)
- SERPINE1 (serpin family E member 1)
- FMNL2 (formin like 2)
- CAPRIN2 (caprin family member 2)
- NFAT5 (nuclear factor of activated T cells 5)
- ERRFI1 (ERBB receptor feedback inhibitor 1)
- EGR1 (early growth response 1)
- KMT2E (lysine methyltransferase 2E (inactive))
- SLC4A7 (solute carrier family 4 member 7)
- RAB7A (RAB7A, member RAS oncogene family)
- MT2A (metallothionein 2A)
- PHLDA1 (pleckstrin homology like domain family A member 1)
- TMSB10 (thymosin beta 10)
- PTPN12 (protein tyrosine phosphatase non-receptor type 12)
- P4HB (prolyl 4-hydroxylase subunit beta)
- ZDHHC14 (zDHHC palmitoyltransferase 14)
- WWTR1 (WW domain containing transcription regulator 1)
- CD44 (CD44 molecule (IN blood group))
- HSP90AA1 (heat shock protein 90 alpha family class A member 1)
- HIVEP3 (HIVEP zinc finger 3)
- PDE10A (phosphodiesterase 10A)
- HSPA9 (heat shock protein family A (Hsp70) member 9)
- JUN (Jun proto-oncogene, AP-1 transcription factor subunit)
- NT5E (5'-nucleotidase ecto)
- FTH1 (ferritin heavy chain 1)
- RABGEF1 (RAB guanine nucleotide exchange factor 1)
- FOSL1 (FOS like 1, AP-1 transcription factor subunit)
- PSD3 (pleckstrin and Sec7 domain containing 3)
- HMGA1 (high mobility group AT-hook 1)
- NPAS2 (neuronal PAS domain protein 2)
- TNFRSF6B (TNF receptor superfamily member 6b)
- GAPDH (glyceraldehyde-3-phosphate dehydrogenase)
- BCAR3 (BCAR3 adaptor protein, NSP family member)
- TOP1 (DNA topoisomerase I)
- SPRY4 (sprouty RTK signaling antagonist 4)
- GCLM (glutamate-cysteine ligase modifier subunit)
- FLNB (filamin B)
- SDK1 (sidekick cell adhesion molecule 1)
- IL1RAPL1 (interleukin 1 receptor accessory protein like 1)
- ARHGAP5 (Rho GTPase activating protein 5)
- ERO1A (endoplasmic reticulum oxidoreductase 1 alpha)
- TGM2 (transglutaminase 2)
- MARK3 (microtubule affinity regulating kinase 3)
- OSBPL8 (oxysterol binding protein like 8)
- LOC112694756 (uncharaterized LOC112694756)
- SRGAP1 (SLIT-ROBO Rho GTPase activating protein 1)
- POTEF (POTE ankyrin domain family member F)
- HLA-B (major histocompatibility complex, class I, B)
- IMMP2L (inner mitochondrial membrane peptidase subunit 2)
- MCTP1 (multiple C2 and transmembrane domain containing 1)
- HSPA5 (heat shock protein family A (Hsp70) member 5)
- PYGL (glycogen phosphorylase L)
- MAP1LC3B (microtubule associated protein 1 light chain 3 beta)
- PTK2 (protein tyrosine kinase 2)
- SLC20A1 (solute carrier family 20 member 1)
- NUP58 (nucleoporin 58)
- WSB1 (WD repeat and SOCS box containing 1)
- TNFRSF10D (TNF receptor superfamily member 10d)
- CADM2 (cell adhesion molecule 2)
- RASSF8 (Ras association domain family member 8)
- IGF2BP3 (insulin like growth factor 2 mRNA binding protein 3)
- MGAT5 (alpha-1,6-mannosylglycoprotein 6-beta-N-acetylglucosaminyltransferase)
- RAP2B (RAP2B, member of RAS oncogene family)
- ATP2B4 (ATPase plasma membrane Ca2+ transporting 4)
- ITGB1 (integrin subunit beta 1)
- MCL1 (MCL1 apoptosis regulator, BCL2 family member)
- UBC (ubiquitin C)
- EREG (epiregulin)
- JMJD1C (jumonji domain containing 1C)
- IARS1 (isoleucyl-tRNA synthetase 1)
- VMP1 (vacuole membrane protein 1)
- ASAP1 (ArfGAP with SH3 domain, ankyrin repeat and PH domain 1)
- TMEM41B (transmembrane protein 41B)
- TFRC (transferrin receptor)
- SMURF1 (SMAD specific E3 ubiquitin protein ligase 1)
- GLS2 (glutaminase 2)
- TSC22D1 (TSC22 domain family member 1)
- ZEB1 (zinc finger E-box binding homeobox 1)
- SPAG9 (sperm associated antigen 9)
- THSD4 (thrombospondin type 1 domain containing 4)
- NIBAN2 (niban apoptosis regulator 2)
- ADAM17 (ADAM metallopeptidase domain 17)
- APP (amyloid beta precursor protein)
- SRPK2 (SRSF protein kinase 2)
- SLCO4A1 (solute carrier organic anion transporter family member 4A1)
- RPL35A (ribosomal protein L35a)
- ZSWIM6 (zinc finger SWIM-type containing 6)
- CXCL8 (C-X-C motif chemokine ligand 8)
- CMIP (c-Maf inducing protein)
- ITPR3 (inositol 1,4,5-trisphosphate receptor type 3)
- PKM (pyruvate kinase M1/2)
- ECE1 (endothelin converting enzyme 1)
- SNX14 (sorting nexin 14)
- BCKDHB (branched chain keto acid dehydrogenase E1 subunit beta)
- EMP1 (epithelial membrane protein 1)
- FOSB (FosB proto-oncogene, AP-1 transcription factor subunit)
- NHSL1 (NHS like 1)
- APLP2 (amyloid beta precursor like protein 2)
- ESYT2 (extended synaptotagmin 2)
- PRKRIP1 (PRKR interacting protein 1)
